Gene list: Lapatinib ditosylate_SW 900
Species: Homo sapiens
Database: Harmonizome dataset Tahoe Therapeutics Tahoe 100M Perturbation Atlas
Description: Lapatinib ditosylate perturbation in SW 900 cell line (Tahoe Therapeutics)
Set type: drug perturbation
Association: gene-drug perturbation associations by differential expression of gene following drug perturbation
Measurement: gene expression by RNA-seq

Increased expression (100):
NRG1, STC2, P4HB, HMGA2, SLC5A3, MRPS6, KCNMA1, LIMCH1, SEMA4A, ASPH, INTS6, GRB10, EFNA5, ZSWIM6, HIVEP2, PHLDA1, MCL1, ENO1, RPS12, POTEF, CTBP2, HSPA8, CRIM1, IFI6, HMGA1,
APBB2, NFATC2, FAT1, ZFP36L1, SLC35F3, RAI14, IGFBP3, AGPAT4, POU2F2, RFX2, FOSL1, ACTG1, CAMK1D, HSPA1A, GBE1, PAG1, IGF2, FOSB, LRRC23, LOXL2, FGF18, ZMIZ1, TPT1, SAMD4A, IMMP2L,
FLNA, HSP90AA1, SPTAN1, MTSS1, TENM4, CNIH3, CCSER1, PPP1R15A, VEGFA, FLNB, SLC2A3, EGFR, FAM13A, TUFT1, RPS3, FAM107B, DUSP6, TRIO, SERPINE2, HSPH1, IGFBP5, RABGEF1, EGR1, TPM3, SLIT2,
AGO2, LAMC1, PSD3, OBSCN, AGAP1, ABR, HERC4, BAIAP2, MLPH, SHB, ELOVL5, TGFA, RALY, ZHX2, CRTAC1, TGFB1, MUSK, ITGB4, RFX3, MCTP1, MAML3, GFPT2, KLHL29, SPSB1, UPP1

Decreased expression (100):
- PTGS2 (prostaglandin-endoperoxide synthase 2)
- CYP1B1 (cytochrome P450 family 1 subfamily B member 1)
- GAPDH (glyceraldehyde-3-phosphate dehydrogenase)
- PTMA (prothymosin alpha)
- HIF1A (hypoxia inducible factor 1 subunit alpha)
- NAMPT (nicotinamide phosphoribosyltransferase)
- CANX (calnexin)
- OSMR (oncostatin M receptor)
- ABCA1 (ATP binding cassette subfamily A member 1)
- CXCL8 (C-X-C motif chemokine ligand 8)
- HSPA5 (heat shock protein family A (Hsp70) member 5)
- OGA (O-GlcNAcase)
- PRRC2C (proline rich coiled-coil 2C)
- RBM39 (RNA binding motif protein 39)
- NPM1 (nucleophosmin 1)
- RPS6 (ribosomal protein S6)
- VCL (vinculin)
- FN1 (fibronectin 1)
- TMSB10 (thymosin beta 10)
- RBPJ (recombination signal binding protein for immunoglobulin kappa J region)
- AHR (aryl hydrocarbon receptor)
- CENPF (centromere protein F)
- RPLP1 (ribosomal protein lateral stalk subunit P1)
- TXNIP (thioredoxin interacting protein)
- ACBD3 (acyl-CoA binding domain containing 3)
- ARID4B (AT-rich interaction domain 4B)
- EXT1 (exostosin glycosyltransferase 1)
- MT2A (metallothionein 2A)
- SOS1 (SOS Ras/Rac guanine nucleotide exchange factor 1)
- FTL (ferritin light chain)
- S100A6 (S100 calcium binding protein A6)
- GPCPD1 (glycerophosphocholine phosphodiesterase 1)
- NIPBL (NIPBL cohesin loading factor)
- LCORL (ligand dependent nuclear receptor corepressor like)
- TXNRD1 (thioredoxin reductase 1)
- HSP90B1 (heat shock protein 90 beta family member 1)
- YWHAZ (tyrosine 3-monooxygenase/tryptophan 5-monooxygenase activation protein zeta)
- VIM (vimentin)
- B4GALT5 (beta-1,4-galactosyltransferase 5)
- NCOA7 (nuclear receptor coactivator 7)
- JMJD1C (jumonji domain containing 1C)
- RRBP1 (ribosome binding protein 1)
- SMOX (spermine oxidase)
- NRP1 (neuropilin 1)
- RBM25 (RNA binding motif protein 25)
- FOXP1 (forkhead box P1)
- NUCKS1 (nuclear casein kinase and cyclin dependent kinase substrate 1)
- ARL6IP1 (ARL6 interacting reticulophagy regulator 1)
- ETNK1 (ethanolamine kinase 1)
- TFPI (tissue factor pathway inhibitor)
- BIRC6 (baculoviral IAP repeat containing 6)
- PABPC1 (poly(A) binding protein cytoplasmic 1)
- NEK7 (NIMA related kinase 7)
- FNBP1 (formin binding protein 1)
- SEC31A (SEC31 homolog A, COPII component)
- RICTOR (RPTOR independent companion of MTOR complex 2)
- CEP350 (centrosomal protein 350)
- RAD21 (RAD21 cohesin complex component)
- KLHL5 (kelch like family member 5)
- KDM3A (lysine demethylase 3A)
- SMURF2 (SMAD specific E3 ubiquitin protein ligase 2)
- MAP3K2 (mitogen-activated protein kinase kinase kinase 2)
- NFE2L2 (NFE2 like bZIP transcription factor 2)
- ITGB1 (integrin subunit beta 1)
- SEPTIN7 (septin 7)
- IFI16 (interferon gamma inducible protein 16)
- TMEM156 (transmembrane protein 156)
- CTNND1 (catenin delta 1)
- HS2ST1 (heparan sulfate 2-O-sulfotransferase 1)
- GCC2 (GRIP and coiled-coil domain containing 2)
- ITGA1 (integrin subunit alpha 1)
- GOLGA4 (golgin A4)
- NTN4 (netrin 4)
- COPA (coat protein complex I subunit alpha)
- TPR (translocated promoter region, nuclear basket protein)
- FAF2 (Fas associated factor family member 2)
- ZC3H11A (zinc finger CCCH-type containing 11A)
- MAP4K4 (mitogen-activated protein kinase kinase kinase kinase 4)
- CAB39 (calcium binding protein 39)
- RNF145 (ring finger protein 145)
- DLG1 (discs large MAGUK scaffold protein 1)
- AP3B1 (adaptor related protein complex 3 subunit beta 1)
- ATP2B4 (ATPase plasma membrane Ca2+ transporting 4)
- NPEPPS (aminopeptidase puromycin sensitive)
- KDM5B (lysine demethylase 5B)
- RPS24 (ribosomal protein S24)
- IL6ST (interleukin 6 cytokine family signal transducer)
- TM9SF3 (transmembrane 9 superfamily member 3)
- CD44 (CD44 molecule (IN blood group))
- ZNF292 (zinc finger protein 292)
- PTBP3 (polypyrimidine tract binding protein 3)
- SPAG9 (sperm associated antigen 9)
- RPS19 (ribosomal protein S19)
- RB1CC1 (RB1 inducible coiled-coil 1)
- KMT2E (lysine methyltransferase 2E (inactive))
- MKI67 (marker of proliferation Ki-67)
- TOP1 (DNA topoisomerase I)
- TAF1D (TATA-box binding protein associated factor, RNA polymerase I subunit D)
- TAX1BP1 (Tax1 binding protein 1)
- HNRNPH1 (heterogeneous nuclear ribonucleoprotein H1)
